Silenced gene: DCAF15
Species: Homo sapiens
Database: CM4AI KOLF21J CRISPRi Gene Perturbation Atlas, Harmonizome

Up-regulated genes (249):
ABCA6, ABCC11, ADAT3, AGT, AJM1, ANKRD55, ANXA1, APRT, AQP5, ARHGAP28, ARHGAP40, ARHGDIB, BNIP3L, BRINP2, C10orf67, C11orf86, C17orf113, C18orf63, C19orf38, C3, C3AR1, CABCOCO1, CASKIN2, CASP4, CCDC27,
CCNI, CCR6, CCT6A, CD226, CDK1, CFAP47, CFHR4, CIMAP1D, CIMIP2B, CIMIP2C, CKS1B, CLDN14, CNR1, CNTN6, COL15A1, COX8C, CPN2, CPQ, CPZ, CSTA, CTRC, CTSF, CTXN1, CX3CR1, CXCL13,
CYB5A, DAAM1, DAPL1, DCDC2B, DEFA5, DEFB134, DKK4, DMRTB1, DNAH12, DYDC1, EEF1B2, EEF1G, EIF2S2, ELFN2, ERVW-1, ETV7, FAM178B, FBXW10, FNIP2, FOXC1, FZD1, GBX2, GCM1, GJA10, GLI1,
GLT8D1, GNG13, GOLGA6L10, GPAA1, GPC2, GPD1, H2BC17, H2BW1, H3C13, H4C12, H4C14, HEBP2, HGD, HKDC1, HRG, HSBP1L1, HSD11B1L, HTR2B, HTR4, HUS1B, IFITM5, IL17B, IL22RA1, INSYN1, KCNA5,
KCNA7, KCND3, KCNJ16, KCNN4, KIAA1210, KLF1, KRT17, LAMP3, LAPTM5, LHFPL7, LIPH, LMNTD2, LMOD3, LRRC74A, LRRN3, LTBP2, LYL1, MAN1A2, MAP2K2, MARCOL, MEIOC, MR1, MRPL11, MRPL53, MRPL55,
MSH4, MTA3, MYBPC3, MYBPHL, MYL7, MYOZ2, MYT1L, NDUFB6, NLGN1, NOD2, NT5DC4, NUFIP1, OAS3, OR10A6, OR11A1, OR13A1, OR2A42, OR3A3, OR52K1, OR6F1, OTOP1, PANO1, PCDH10, PCDH8, PCDHB12,
PDCD1, PDCD1LG2, PDSS1, PDYN, PENK, PGAM2, PGLYRP1, PGR, PHAF1, PIK3C2G, PKD2L1, PLB1, PNMA6F, POLR1G, POP7, POTEI, PPP1R14C, PRB4, PRELP, PRH2, PRMT1, PROZ, PRR22, PRSS51, PVRIG,
RAB6C, RASAL3, RBM20, RGPD6, RHCG, RIT2, RSPH4A, RTCB, RUVBL2, S100B, SCGN, SEMA7A, SERPINA10, SERPINA12, SERPINB4, SERPINB5, SKOR2, SLC10A6, SLC22A7, SLC30A2, SLC44A2, SLC45A3, SLC71A2, SLC7A9, SLC9C2,
SMIM31, SMIM35, SMIM45, SMKR1, SMYD3, SNIP1, SNRNP48, SOFU1, SORCS1, SOSTDC1, SPACA5, SPATA31G1, SPINT3, SPMIP8, SPRR1B, ST8SIA3, STK32C, SULT6B1, TBX10, TEX101, TEX12, TGM1, THSD1, TIGIT, TMEM131,
TMEM176B, TMEM71, TNFRSF13B, TNFRSF19, TNS2, TOP6BL, TPTE, TRARG1, UBE2L5, UBQLNL, ULBP3, UPB1, USP15, USP26, VCX2, VMA22, VWA3A, WASHC2A, YPEL1, ZC3H11D, ZC3H12B, ZNF474, ZNF532, ZNF813
